MEF2A
Homo sapiens, Harmonizome dataset CM4AI KOLF21J CRISPRi Gene Perturbation Atlas

myocyte enhancer factor 2A. The protein encoded by this gene is a DNA-binding transcription factor that activates many muscle-specific, growth factor-induced, and stress-induced genes. The encoded protein can act as a homodimer or as a heterodimer and is involved in several cellular processes, including muscle development, neuronal differentiation, cell growth control, and apoptosis. Defects in this gene could be a cause of autosomal dominant coronary artery disease 1 with myocardial infarction (ADCAD1). Several transcript variants encoding different isoforms have been found for this gene.[provided by RefSeq, Jan 2010] (NCBI Entrez Gene Database, 4205)

Set type: gene perturbation
Association: gene-gene perturbation associations by differential expression of gene A following perturbation of gene B
Measurement: gene expression by RNA-seq

Increased expression (269):
GNA15, IL1R1, ZNF804B, PNPLA1, PAX6, HHEX, TBX1, SLX1B, SFTPB, C7orf57, EXOC3L1, SEC14L3, SLC35D3, NAPSA, FMO1, ULBP3, CALHM3, CLEC4G, TMEM151A, ACKR2, NT5C1B, GBP3, DHRS9, SMIM38, CFAP100,
LY6G6C, LAMB3, DDC, PCDHGA11, INSM2, HMX3, TM4SF4, BMP3, SSTR1, HIC1, GPR52, CFAP54, P2RY6, VWA5B2, SCGN, MS4A4E, CEP295NL, SLC22A6, SPINK4, PON1, EPPIN, OSGIN1, ATOH1, SH2D6, SCNN1G,
PRSS36, MUSK, ADH1A, NEU4, RFPL2, THRSP, CD68, GUCY2F, RSPO3, XCL1, TMEM191B, SKOR2, HLA-DRB5, CCL5, BRICD5, GJB4, SPINK14, CDKN2B, MANSC4, KCNE4, SPDYE6, CIMAP1D, CD300LF, VN1R1, DUSP8,
OR2T8, ASB11, SPRR2D, SPMIP1, PKD2L1, TAF9B, TFF2, ROPN1L, YIPF7, HTD2, TMA7B, ZNF593OS, STPG3, CBY2, CATSPERZ, CCDC190, RTL5, GK3, CCN5, CCN6, IGSF22, ABCA9, SLC22A8, MSX2, ANXA13,
CKM, SCN10A, IL31RA, AKR1D1, GHSR, KLHL33, CCIN, PCDHA7, CYP3A4, LRIT3, HAPLN2, LTB, ABCB11, COX8C, GPR132, GTSF1, NR0B1, INSRR, FAM186B, GZMA, BHLHA9, ACOT8, CRHBP, NGB, PCDHGB2,
KRT3, PALMD, HK3, ERICH3, OXGR1, KCNA6, HLA-DQA2, HLA-DQA1, CMTM5, SIGLEC15, HTR1B, ADGRF1, TPPP2, MAEL, STMND1, MC5R, AMN, LRRC19, S100A12, CHRNA6, TAT, VWA3B, KISS1, PCDH12, KLK3,
THBD, KLK7, P2RX2, SHISA8, TRIM50, MAB21L3, FSHR, KCNS1, CXCR2, ANKRD61, NOX3, PRM1, GML, SPINK9, PCDHA13, ZNF804A, DRC1, TEKT2, AMIGO3, ISLR2, HPGDS, CASQ1, PLA2G5, ICAM5, NLRP3,
ZPBP, NPR3, KIAA1755, KRTAP5-2, SIDT1, GALNTL5, GOLGA8T, IL23R, EVI2A, BTBD18, ZNF831, LY6G6D, QRFP, SYTL4, EPN3, DLX5, ARGFX, CLCA4, PRTN3, ZPLD1, ANGPTL5, MLC1, SLC6A20, BPIFC, TCAP,
ADPRH, EIF4E1B, ASCL5, PCDHA4, DUSP7, VPS51, RAD18, SYT17, DYNLL1, PARP2, AP4B1, BTN3A2, ANKRD54, FBXO31, CCDC28A, PLK5, PARVB, MIEF1, EFCAB3, TSHZ3, CRYBA1, CTXND1, DDX4, PIK3R6, KRTAP13-4,
SYCE1L, CYP2B6, RAB9B, SLC35B3, RHOD, ZFAND4, ENG, RAP2B, TSKS, LPA, SGPP2, CD164, RPAP2, CHD4, DPY19L2, PHF14, ZNF614, GTF2H2, CLCN3, SLC38A4, CANX, IRF9, TMEM177, ANKRD12, TASP1,
POTEJ, IDI2, ASPG, AIFM2, ID3, GABRQ, BRD3, CTNND2, DPP3, ZBTB10, ABI3BP, COX17, CCDC60, SLC35E4, CLDN6, CLCN5, ANKH, LINC02560, DOCK8

Decreased expression (114):
CHST4, MC1R, DDTL, ALK, ELL3, SFRP5, GFRA3, LYPD1, BGLAP, WNT3A, AK8, ADAM20, A1CF, TAS2R31, ROM1, RALGPS1, ADAD2, ACHE, IL1RAP, OVGP1, TMC3, ITIH6, BSND, BNIPL, FGF23,
TSHR, PROB1, KAT5, PTGFR, KIF19, EDAR, H4C11, CRHR1, TEKT5, GIPR, C2orf72, CFAP157, OTOP2, VXN, TRIM6, INSYN2B, PPP1R21, ZNF835, MINDY4B, C2CD4D, NUS1, NLRC3, PGA5, KRT222, RABGAP1L,
HTR1E, KBTBD12, KLF11, ST8SIA5, FZD8, PAM16, RHOBTB3, ATP6V0A2, OPN3, CCDC3, HGSNAT, DMGDH, CNOT6, ATP5MC2, RRP12, FADS1, WASHC4, MEF2A, EOGT, ICE2, NPLOC4, APBB3, NAP1L5, KBTBD6, CCZ1B,
AKAP9, PTRH2, GSDMD, EXOC4, SCD5, ERF, CNMD, NTAQ1, TP53BP1, TRAPPC12, SGMS2, TERF1, SETD2, SMAD2, ARL1, TENT5C, MSR1, LOC107985101, CBFA2T3, NFRKB, DCLRE1C, ADGRF3, DPY19L4, NDRG3, ANTXR1,
IAH1, RAB3C, MAD2L1BP, TGIF1, ZNF175, ARHGEF12, DDX51, GKAP1, KDELR3, UBQLN1, EXOC1, NDUFAF2, SH2D3A, SEC61A1
